Manifest Profound Predispose Hsce GSE104406 1
Homo sapiens, Enrichr library RNAseq Automatic GEO Signatures Human

Study: GSE104406
Set type: genes differentially expressed between conditions of a GEO RNA-seq study

Up-regulated or higher (250):
RP11-16E23.4, CCDC9, CHAF1A, NR4A3, RNF7, UBE2B, FAT3, NFKBID, RPS6KA5, MIDEAS, TAGLN2, BMF, TFRC, RP11-465B22.3, MFSD1P1, MTHFD2L, KLF6, CHMP4BP1, TP53BP1, TUBA1A, SECISBP2, SDE2, HCRTR1, SAMD4B, RNF19A,
HIC2, AKAP8, BIN3, MAP2K3, ANXA1, CASTOR3P, SUB1, RNF125, RAB18, HNRNPA3P6, TCP11L2, KLF13, YJU2, LTV1, MYADM, SFPQ, DNAJB5, TMF1, KDM2A, JUP, STAG3L2, PZP, PIM3, CFL2, SIAH1,
ZNF667, ATP2B1, ZNF789, AHNAK, EMP1, RAB11FIP1, BCLAF1, CYTH1, SGPP2, PPP1R2, KLF10, MOK, RP11-477E3.2, FRMD5, UBALD2, SDCBP, SZRD1, RELT, BTBD3, CSRNP1, MXD4, MAPRE1, RP11-393I2.2, CFAP410, LST1,
VIL1, SYN1, MAPK1IP1L, BHLHE40, RASGEF1B, SULT1C2, THEMIS2, RP1-76C18.1, IFFO2, EZR, ADNP2, MEF2D, AREG, TTC7A, ZNF207, SPARC, POU2AF1, RLIMP1, RASGRP1, RP11-61N20.3, AC002543.2, NBL1, TTN, FOSL2, BCAS2P2,
USP42, CSGALNACT2, BCL3, FURIN, ZNF529, C1QTNF4, SKIL, NPIPB3, PTPRE, DNAJC2, KMT5A, MXD1, AC096921.2, CKAP2, PKD1P6, ZC3HAV1, PTGER4, MYEF2, ALYREF, N4BP3, ADA2, LIMD2, SHISA2, LCOR, CD48,
DUSP10, DYNLT1, DDX39A, C2CD3, NPEPL1, YPEL5, RARA, SYAP1, IDS, SF1, KIAA1958, AHRR, ZBED4, ARMH1, ZBTB21, VPS37B, BSDC1, GAREM1, GYPC, NR6A1, PPP1CB, METTL21A, LMBR1L, PDE4B, BRD7,
CYFIP2, POLR3E, PSMB2, KHDC4, LIG3, RAX2, SOCS3, SH3BP4, RBM44, ADAM9, DNAJB6, FAM91A1, LMNA, HNRNPL, YAP1P1, TPM3P9, LGALS3BP, LUC7L, IRS2, TRIM8, CORO7, PLAC8, S1PR1, KIAA0232, ITM2C,
CWC25, ADGRE5, RFX2, SLC2A3, PER1, RNF10, JOSD1, HIPK1, CTD-3214H19.4, N4BP2, SEM1, PLEKHO1, ICA1L, BCL7B, IGHM, UBE2J1, YBX3, DCTN2, FTH1P4, ATXN1L, SGMS2, DDIT4, AMZ1, ANPEP, AFDN,
NRAS, STK33, RNF138, USP36, ITGB2, STK17B, INSIG1, SLC35E1, DDX21, NDUFV2, IFT20, ENPP4, SOX15, NAP1L5, DCAF13P3, B3GNT5, RHOH, ZC3H15, AC124914.3, MAPKAPK2, RMC1, CDCA7, TP53INP1, GNA15, CPSF6,
ANKRD28, VIM, DNHD1, ACR, RP11-631M6.2, SCD, SMARCD1, RGPD6, PHTF1, NPIPB4, DLD, STARD4, NFIL3, OSBPL10, EREG, SRGN, CYP51A1, LDLR, PHB1P9, KLF3, LATS2, MTURN, MAP1B, PIK3R1, NECTIN2

Down-regulated or lower (250):
AARS1 ABHD10 AC018755.18 AC104634.3 ACACB AFAP1L2 AGGF1 ANGPT1 ANKRD42 APH1B APOL2 ARAP3 ARHGAP6 BET1L BHLHE41 BMP2K BRD2 BTN3A2 BTN3A3 C1GALT1C1 C1orf74 CASS4 CCM2 CD164 CDH7
CDKN2AIP CH507-9B2.3 CITED2 CNPPD1 CPPED1 CRHBP CSRNP2 CYB5B CYBRD1 DBP DDI2 DDX60 DEPP1 DHRS4 DHX58 DNAJA1 DNAJB2 DNAJB4 DNASE1 DOK1 DUSP6 ECHDC1 EFNA1 EGR1 EHD1
ETNK1 F2RL1 FN3K FUCA1 GADD45B GATA2 GFI1B GGCX GIMAP2 GIMAP5 GIMAP6 GLIS2 GOLPH3L GPR61 GUCY1B1 GVINP1 H1-5 H2AC11 H2AC12 H2AC14 H2AC4 H2AC9P H2AX H2BC11 H2BC18
H2BC20P H2BC8 H3C1 H3C10 H3C12 H4C10P H4C15 H4C2 H4C9 HMGCL HOMEZ HSPA1B HSPA2 HSPA8 IDH1 IER2 IFIT3 IL1B ING1 ITGA2B JRK JUN KAT14 KBTBD3 KBTBD7
KCNJ8 KCNN4 KCTD9P1 KDM3B KLHL21 KLHL6 KRT8P12 LARP1P1 LARP4B LATS1 LCP2 LHFPL2 LIMK1 LINGO3 LRIF1 LRIG2 LTBP1 LYL1 LYSMD1 MAP3K1 MEX3B MGA MIR1915HG MOB3C MSANTD4
MSTO1 MTHFR MYB MYCN NACAD NDUFAF1 NEK7 NFE2 NKX2-3 NOTCH2 NOTCH2NLA PAIP2B PAOX PCDH17 PCYOX1 PGAP4 PLEK PLEKHA3P1 PLEKHO2 PPID PPP1R10 PRKCQ PRKG1 PRKG2 PTAFR
PTGS1 PTPN7 QSER1 RABGAP1 RBM43 RNF13 ROBO4 RP11-453E17.3 RPA2 RPL23AP7 RPL23AP87 RPS6KA1 RSRP1 RTKN SAMD9L SAT1 SELP SEPTIN5 SLA SLC22A23 SLC39A1 SLC40A1 SLC8A3 SLITRK5 SNAPC3
SPHK2 SPIN4 SRSF7 ST6GAL2 STARD5 STARD7 SURF6 SYTL4 TAFA2 TAL1 TAP1 TDRKH TESPA1 TEX2 TEX35 TFCP2 TFEC THAP5 TIMP3 TIPE2 TMEM200A TMEM229B TMEM245 TMEM87B TNFSF4
TNPO3 TP53RK TPM3P7 TRAF2 TRIM21 TRIM4 TRIM68 TRIP11 TRMT1L TRPC6 TUB TUBA4A TULP2 TXNIP U47924.6 UBE2C UGT8 UNG UPF1 USP40 VAPB VWF WDR3 ZBTB11 ZC3H6
ZEB2 ZHX2 ZKSCAN3 ZMYND11 ZNF16 ZNF175 ZNF2 ZNF230 ZNF322 ZNF33B ZNF415 ZNF429 ZNF439 ZNF462 ZNF550 ZNF594 ZNF616 ZNF658 ZNF740 ZNF786 ZNF79 ZNF804B ZNF835 ZSCAN31 ZSWIM3
